Organism: Homo sapiens
Source: Enrichr library LINCS L1000 Chem Pert
Set type: genes differentially expressed after treatment with a drug or compound
Resource: https://clue.io/

Up-regulated or higher (43):
- ABHD4 (abhydrolase domain containing 4, N-acyl phospholipase B)
- ARPP19 (cAMP regulated phosphoprotein 19)
- BCAT1 (branched chain amino acid transaminase 1)
- BHLHE41 (basic helix-loop-helix family member e41)
- CCNG2 (cyclin G2)
- CD9 (CD9 molecule)
- CFI (complement factor I)
- CHRDL1 (chordin like 1)
- COL11A1 (collagen type XI alpha 1 chain)
- CSF2RB (colony stimulating factor 2 receptor subunit beta)
- DDIT4 (DNA damage inducible transcript 4)
- DEPP1 (DEPP autophagy regulator 1)
- DHRS2 (dehydrogenase/reductase 2)
- DHRS3 (dehydrogenase/reductase 3)
- EPAS1 (endothelial PAS domain protein 1)
- FHL1 (four and a half LIM domains 1)
- GPX3 (glutathione peroxidase 3)
- INSIG1 (insulin induced gene 1)
- KRT7 (keratin 7)
- MAFF (MAF bZIP transcription factor F)
- MAGEA1 (MAGE family member A1)
- MAGEA12 (MAGE family member A12)
- MAGEA3 (MAGE family member A3)
- MAGEA4 (MAGE family member A4)
- MAGEA6 (MAGE family member A6)
- NEAT1 (nuclear paraspeckle assembly transcript 1)
- NFIL3 (nuclear factor, interleukin 3 regulated)
- NNMT (nicotinamide N-methyltransferase)
- PSAT1 (phosphoserine aminotransferase 1)
- RGS1 (regulator of G protein signaling 1)
- RPS6KA2 (ribosomal protein S6 kinase A2)
- S100A8 (S100 calcium binding protein A8)
- SCD (stearoyl-CoA desaturase)
- SDC3 (syndecan 3)
- SIK1 (salt inducible kinase 1)
- ST3GAL5 (ST3 beta-galactoside alpha-2,3-sialyltransferase 5)
- TFPI (tissue factor pathway inhibitor)
- TIMP3 (TIMP metallopeptidase inhibitor 3)
- TSC22D1 (TSC22 domain family member 1)
- TSC22D3 (TSC22 domain family member 3)
- TSPAN13 (tetraspanin 13)
- TXNIP (thioredoxin interacting protein)
- XIST (X inactive specific transcript)

Down-regulated or lower (63):
- CEACAM1 (CEA cell adhesion molecule 1)
- NETO2 (neuropilin and tolloid like 2)
- DDX3Y (DEAD-box helicase 3 Y-linked)
- CDC25A (cell division cycle 25A)
- SELENOP (selenoprotein P)
- AGT (angiotensinogen)
- LIPG (lipase G, endothelial type)
- MYB (MYB proto-oncogene, transcription factor)
- OLFM4 (olfactomedin 4)
- SATB2 (SATB homeobox 2)
- HES1 (hes family bHLH transcription factor 1)
- GATA3 (GATA binding protein 3)
- KDM5D (lysine demethylase 5D)
- DNMBP (dynamin binding protein)
- SCGB1D2 (secretoglobin family 1D member 2)
- FOSL1 (FOS like 1, AP-1 transcription factor subunit)
- MARCKS (myristoylated alanine rich protein kinase C substrate)
- HOXA10 (homeobox A10)
- SNAI2 (snail family transcriptional repressor 2)
- CD24 (CD24 molecule)
- RFTN1 (raftlin, lipid raft linker 1)
- ARG1 (arginase 1)
- FOLR1 (folate receptor alpha)
- TFF3 (trefoil factor 3)
- NEFM (neurofilament medium chain)
- MMP8 (matrix metallopeptidase 8)
- SCGB2A1 (secretoglobin family 2A member 1)
- CA1 (carbonic anhydrase 1)
- CCNF (cyclin F)
- LTF (lactotransferrin)
- RNASE2 (ribonuclease A family member 2)
- RPS4Y1 (ribosomal protein S4 Y-linked 1)
- SOX9 (SRY-box transcription factor 9)
- EGR3 (early growth response 3)
- NAV3 (neuron navigator 3)
- CDK5R1 (cyclin dependent kinase 5 regulatory subunit 1)
- FAS (Fas cell surface death receptor)
- DDC (dopa decarboxylase)
- ADRB2 (adrenoceptor beta 2)
- SFRP4 (secreted frizzled related protein 4)
- MYC (MYC proto-oncogene, bHLH transcription factor)
- JUN (Jun proto-oncogene, AP-1 transcription factor subunit)
- CRISP3 (cysteine rich secretory protein 3)
- EREG (epiregulin)
- EIF1AY (eukaryotic translation initiation factor 1A Y-linked)
- THBS1 (thrombospondin 1)
- TMEM176B (transmembrane protein 176B)
- FABP1 (fatty acid binding protein 1)
- PTPRO (protein tyrosine phosphatase receptor type O)
- CTSG (cathepsin G)
- CHGB (chromogranin B)
- MS4A3 (membrane spanning 4-domains A3)
- KRT23 (keratin 23)
- CKAP4 (cytoskeleton associated protein 4)
- ENC1 (ectodermal-neural cortex 1)
- DCLK1 (doublecortin like kinase 1)
- GAL (galanin and GMAP prepropeptide)
- LRRC17 (leucine rich repeat containing 17)
- FUT4 (fucosyltransferase 4)
- NREP (neuronal regeneration related protein)
- DACH1 (dachshund family transcription factor 1)
- SORL1 (sortilin related receptor 1)
- COCH (cochlin)

Gene set: LJP006 MDAMB231 3H-WZ-4-145-10
